Organism: Homo sapiens
Source: Enrichr library LINCS L1000 Chem Pert
Set type: genes differentially expressed after treatment with a drug or compound
Resource: https://clue.io/

Up-regulated or higher (157):
MXRA5, ABCA1, GREM1, NDUFA1, IFITM2, ASPN, MEIS1, CDH6, FMO2, ME1, SERPING1, H3C10, TUSC3, SPP1, CFB, ATXN1, EGR1, ATP6V0B, CLGN, ZSCAN18, RHOV, C3, PSPH, LAMP1, CD81,
CXCL9, AMFR, P4HTM, CD8A, PIN1, CTSD, GRIA2, ITGB5, SEL1L3, H2BC12, CRTAP, METRN, BBLN, GAA, DDHD2, GDE1, PCP4, NKG7, STAT1, SMARCA4, STC1, VAT1, HLA-DQA1, ENO2, RTN3,
NMU, ECHS1, RABAC1, CD3D, ALDH5A1, BSCL2, TMEM59, GBP1, TGM2, CKB, APLP2, PTGS1, EPCAM, CTSL, TMED2, IDS, CETN2, ATF3, S100A10, GM2A, S100A4, TMEM176B, OPCML, MEIS2, ECM1,
PLS3, ATP2B1, TMOD1, CXCL10, GPNMB, TSPAN4, CD47, CXCL11, EIF5A, TSPAN3, TRBC1, CKLF, H2BC9, ASAH1, TYROBP, MXI1, AKR7A2, ESR1, PDZK1, MYCN, SST, CFI, SH2D1A, CXCL5, LAPTM4B,
EIF4EBP1, IFITM1, ALK, NTS, OLR1, NPC2, SPON1, H1-2, CCL5, CHIC2, SNX10, LAMP2, HSPB8, KCNAB1, GADD45B, H2BC12L, ISG15, FOSB, PLAT, CHI3L1, REEP5, MAN2B1, MAN2B2, TAPBP, TMPRSS3,
ADD3, CCN2, MXRA7, SLC6A8, NMNAT2, F12, PTPRC, DUSP10, ATP6AP1, CP, CLDN10, PLEKHB1, ATP2C1, GUCY1B1, PLAAT4, CMC4, PDK4, PRR7, GPX3, IDO1, IFI6, RAI2, KCNMA1, ACP5, RABGAP1L,
SSR4, PSME1, GUK1, FXYD2, DNPH1, SLC75A1, SLC25A14

Down-regulated or lower (118):
- ABCF3 (ATP binding cassette subfamily F member 3)
- ACBD3 (acyl-CoA binding domain containing 3)
- AKR1B10 (aldo-keto reductase family 1 member B10)
- ALDH1A1 (aldehyde dehydrogenase 1 family member A1)
- ANP32A (acidic nuclear phosphoprotein 32 family member A)
- ARFIP2 (ARF interacting protein 2)
- ASPM (assembly factor for spindle microtubules)
- ATP1B1 (ATPase Na+/K+ transporting subunit beta 1)
- AUTS2 (activator of transcription and developmental regulator AUTS2)
- BAZ1A (bromodomain adjacent to zinc finger domain 1A)
- BTBD3 (BTB domain containing 3)
- BUB3 (BUB3 mitotic checkpoint protein)
- CACYBP (calcyclin binding protein)
- CCNA2 (cyclin A2)
- CCNB2 (cyclin B2)
- CCT5 (chaperonin containing TCP1 subunit 5)
- CD34 (CD34 molecule)
- CDC20 (cell division cycle 20)
- CDCA4 (cell division cycle associated 4)
- CDK7 (cyclin dependent kinase 7)
- CHORDC1 (cysteine and histidine rich domain containing 1)
- CLTC (clathrin heavy chain)
- CX3CR1 (C-X3-C motif chemokine receptor 1)
- DCK (deoxycytidine kinase)
- DDIT4 (DNA damage inducible transcript 4)
- DLK1 (delta like non-canonical Notch ligand 1)
- DLST (dihydrolipoamide S-succinyltransferase)
- DNAJA1 (DnaJ heat shock protein family (Hsp40) member A1)
- EEF1D (eukaryotic translation elongation factor 1 delta)
- EFHD1 (EF-hand domain family member D1)
- EZH2 (enhancer of zeste 2 polycomb repressive complex 2 subunit)
- FBL (fibrillarin rRNA 2'-O-methyltransferase)
- FCGBP (Fc gamma binding protein)
- FHL2 (four and a half LIM domains 2)
- G3BP1 (G3BP stress granule assembly factor 1)
- GABRP (gamma-aminobutyric acid type A receptor subunit pi)
- GPSM2 (G protein signaling modulator 2)
- HBD (hemoglobin subunit delta)
- HEATR1 (HEAT repeat containing 1)
- HNRNPU (heterogeneous nuclear ribonucleoprotein U)
- HSD17B2 (hydroxysteroid 17-beta dehydrogenase 2)
- HSPA8 (heat shock protein family A (Hsp70) member 8)
- IPO7 (importin 7)
- ITPKB (inositol-trisphosphate 3-kinase B)
- IVNS1ABP (influenza virus NS1A binding protein)
- JCHAIN (joining chain of multimeric IgA and IgM)
- JMJD6 (jumonji domain containing 6, arginine demethylase and lysine hydroxylase)
- KCTD12 (potassium channel tetramerization domain containing 12)
- KIF14 (kinesin family member 14)
- KIF2C (kinesin family member 2C)
- KRT14 (keratin 14)
- KRT15 (keratin 15)
- KRT23 (keratin 23)
- LMNB1 (lamin B1)
- LSM6 (LSM6 homolog, U6 small nuclear RNA and mRNA degradation associated)
- LTF (lactotransferrin)
- MAPKAPK2 (MAPK activated protein kinase 2)
- MELK (maternal embryonic leucine zipper kinase)
- MKI67 (marker of proliferation Ki-67)
- MKNK2 (MAPK interacting serine/threonine kinase 2)
- MRPL12 (mitochondrial ribosomal protein L12)
- MSMB (microseminoprotein beta)
- MYBPC1 (myosin binding protein C1)
- NEAT1 (nuclear paraspeckle assembly transcript 1)
- NOL11 (nucleolar protein 11)
- NOP56 (NOP56 ribonucleoprotein)
- NUP50 (nucleoporin 50)
- OPN3 (opsin 3)
- PCLAF (PCNA clamp associated factor)
- PCNA (proliferating cell nuclear antigen)
- PDE4B (phosphodiesterase 4B)
- PIK3R1 (phosphoinositide-3-kinase regulatory subunit 1)
- PLCL2 (phospholipase C like 2)
- PLK1 (polo like kinase 1)
- POLE2 (DNA polymerase epsilon 2, accessory subunit)
- PROM1 (prominin 1)
- PRPF19 (pre-mRNA processing factor 19)
- PSMG2 (proteasome assembly chaperone 2)
- PTPRE (protein tyrosine phosphatase receptor type E)
- PUF60 (poly(U) binding splicing factor 60)
- RAD23B (RAD23 nucleotide excision repair protein B)
- RAE1 (ribonucleic acid export 1)
- RASSF2 (Ras association domain family member 2)
- RGS2 (regulator of G protein signaling 2)
- RNPS1 (RNA binding protein with serine rich domain 1)
- RPL37A (ribosomal protein L37a)
- S100A12 (S100 calcium binding protein A12)
- SCGB2A2 (secretoglobin family 2A member 2)
- SERPINB5 (serpin family B member 5)
- SLC38A2 (solute carrier family 38 member 2)
- SMC4 (structural maintenance of chromosomes 4)
- SNRPB (small nuclear ribonucleoprotein polypeptides B and B1)
- SNRPB2 (small nuclear ribonucleoprotein polypeptide B2)
- SOX4 (SRY-box transcription factor 4)
- SOX9 (SRY-box transcription factor 9)
- SPARC (secreted protein acidic and cysteine rich)
- SRSF1 (serine and arginine rich splicing factor 1)
- SUV39H1 (SUV39H1 histone lysine methyltransferase)
- SYNCRIP (synaptotagmin binding cytoplasmic RNA interacting protein)
- TBC1D4 (TBC1 domain family member 4)
- TCF12 (transcription factor 12)
- TIMM9 (translocase of inner mitochondrial membrane 9)
- TLE4 (TLE family member 4, transcriptional corepressor)
- TMEM97 (transmembrane protein 97)
- TNFRSF11B (TNF receptor superfamily member 11b)
- TOP2A (DNA topoisomerase II alpha)
- TRA2B (transformer 2 beta homolog)
- TRAPPC3 (trafficking protein particle complex subunit 3)
- TUBA4A (tubulin alpha 4a)
- TXLNA (taxilin alpha)
- TYMS (thymidylate synthetase)
- U2AF1 (U2 small nuclear RNA auxiliary factor 1)
- UBAP2 (ubiquitin associated protein 2)
- USP3 (ubiquitin specific peptidase 3)
- VCP (valosin containing protein)
- WDR82 (WD repeat domain 82)
- YWHAB (tyrosine 3-monooxygenase/tryptophan 5-monooxygenase activation protein beta)
- YWHAE (tyrosine 3-monooxygenase/tryptophan 5-monooxygenase activation protein epsilon)

Set: LJP008 HCC515 24H-CGP-60474-3.33
